Organism: Homo sapiens
Source: Enrichr library LINCS L1000 Chem Pert
Set type: genes differentially expressed after treatment with a drug or compound
Resource: https://clue.io/

Up-regulated or higher (80):
- SIGLEC8 (sialic acid binding Ig like lectin 8)
- CD4 (CD4 molecule)
- AGER (advanced glycosylation end-product specific receptor)
- MEIS3P1 (Meis homeobox 3 pseudogene 1)
- SLC29A1 (solute carrier family 29 member 1 (Augustine blood group))
- HTR5A (5-hydroxytryptamine receptor 5A)
- ITPR1 (inositol 1,4,5-trisphosphate receptor type 1)
- IFNW1 (interferon omega 1)
- CEP76 (centrosomal protein 76)
- MTCL1 (microtubule crosslinking factor 1)
- RTN3 (reticulon 3)
- TANC2 (tetratricopeptide repeat, ankyrin repeat and coiled-coil containing 2)
- DCAF11 (DDB1 and CUL4 associated factor 11)
- KIF22 (kinesin family member 22)
- PRAMEF11 (PRAME family member 11)
- TCP10L (t-complex 10 like)
- ZP2 (zona pellucida glycoprotein 2)
- MARS1 (methionyl-tRNA synthetase 1)
- IPO7 (importin 7)
- IL22RA1 (interleukin 22 receptor subunit alpha 1)
- PRPF40A (pre-mRNA processing factor 40A)
- KCNQ2 (potassium voltage-gated channel subfamily Q member 2)
- APOOL (apolipoprotein O like)
- RGS9 (regulator of G protein signaling 9)
- IQSEC3 (IQ motif and Sec7 domain ArfGEF 3)
- HUS1 (HUS1 checkpoint clamp component)
- ZNF33B (zinc finger protein 33B)
- NPAS1 (neuronal PAS domain protein 1)
- PWP1 (PWP1 homolog, endonuclein)
- CLCNKB (chloride voltage-gated channel Kb)
- CUL4B (cullin 4B)
- PRNP (prion protein (Kanno blood group))
- AFF1 (ALF transcription elongation factor 1)
- BTF3P11 (basic transcription factor 3 pseudogene 11)
- KCNQ1 (potassium voltage-gated channel subfamily Q member 1)
- PPFIBP2 (PPFIB scaffold protein 2)
- PTPN21 (protein tyrosine phosphatase non-receptor type 21)
- MAP2K2 (mitogen-activated protein kinase kinase 2)
- TAF1D (TATA-box binding protein associated factor, RNA polymerase I subunit D)
- AKAP13 (A-kinase anchoring protein 13)
- TBC1D1 (TBC1 domain family member 1)
- QKI (QKI, KH domain containing RNA binding)
- TM4SF1 (transmembrane 4 L six family member 1)
- ZNF329 (zinc finger protein 329)
- NPTN (neuroplastin)
- IFI44L (interferon induced protein 44 like)
- NRG1 (neuregulin 1)
- SLC27A3 (solute carrier family 27 member 3)
- REEP4 (receptor accessory protein 4)
- NPY (neuropeptide Y)
- SHTN1 (shootin 1)
- EHD2 (EH domain containing 2)
- PIGF (phosphatidylinositol glycan anchor biosynthesis class F)
- NOX4 (NADPH oxidase 4)
- CFAP68 (cilia and flagella associated protein 68)
- LAMP2 (lysosome associated membrane protein 2)
- HUNK (hormonally up-regulated Neu-associated kinase)
- SOS2 (SOS Ras/Rho guanine nucleotide exchange factor 2)
- ITGB1BP1 (integrin subunit beta 1 binding protein 1)
- ABHD6 (abhydrolase domain containing 6, acylglycerol lipase)
- PPIA (peptidylprolyl isomerase A)
- CTBP2 (C-terminal binding protein 2)
- ZNRF4 (zinc and ring finger 4)
- TALDO1 (transaldolase 1)
- H2BC8 (H2B clustered histone 8)
- ZKSCAN4 (zinc finger with KRAB and SCAN domains 4)
- TFCP2 (transcription factor CP2)
- NRXN2 (neurexin 2)
- MT1G (metallothionein 1G)
- ZNF84 (zinc finger protein 84)
- BRD3OS (BRD3 opposite strand)
- IFT81 (intraflagellar transport 81)
- MTMR7 (myotubularin related protein 7)
- NCR3 (natural cytotoxicity triggering receptor 3)
- ZRSR2 (zinc finger CCCH-type, RNA binding motif and serine/arginine rich 2)
- NBR1 (NBR1 autophagy cargo receptor)
- ZNF839 (zinc finger protein 839)
- KAT8 (lysine acetyltransferase 8)
- ZNF362 (zinc finger protein 362)
- ARID4B (AT-rich interaction domain 4B)

Down-regulated or lower (59):
ABLIM1, ACSBG1, ADAMTS2, ADCY2, ADH7, ADO, AHNAK, AMACR, AP1S1, ASAP3, ATP11B, ATP5MJ, ATXN7L1, BHLHE40, BMP7, BTC, BTG3, CACNB1, CALB2, CCL18, CD86, CD8A, CDC42BPA, CEACAM5, CEP83,
CIB2, CLN3, CNPPD1, COL1A1, COMT, CPNE6, CPS1, CSNK2A1, CSPG4, CTNND1, DEPDC5, DHRS12, EIF2B3, ERMP1, ESRRA, ESS2, ETHE1, EVA1B, FLOT1, HCG4, HNRNPL, IDH2, IQGAP1, NDUFS3, NPRL3,
NTRK2, PAPPA2, PIK3R3, RPL23AP7, STXBP2, TBP, TFDP1, WASHC5, ZNF79

Gene set: CPC018 A375 6H-bay 11-7821-10.0
